# CPC012 HT29 6H-BRD-A63583287-10.0

Organism: Homo sapiens
Source: Enrichr library LINCS L1000 Chem Pert
Set type: genes differentially expressed after treatment with a drug or compound
Resource: https://clue.io/

Up-regulated or higher (45):
- AASS (aminoadipate-semialdehyde synthase)
- ACAA2 (acetyl-CoA acyltransferase 2)
- ADCY2 (adenylate cyclase 2)
- AGFG2 (ArfGAP with FG repeats 2)
- AKAP8L (A-kinase anchoring protein 8 like)
- ALDOB (aldolase, fructose-bisphosphate B)
- APBA1 (amyloid beta precursor protein binding family A member 1)
- APOE (apolipoprotein E)
- ARHGAP28 (Rho GTPase activating protein 28)
- BSPRY (B-box and SPRY domain containing)
- BTD (biotinidase)
- CACNA1B (calcium voltage-gated channel subunit alpha1 B)
- CEP97 (centrosomal protein 97)
- DAP (death associated protein)
- DDX4 (DEAD-box helicase 4)
- DICER1 (dicer 1, ribonuclease III)
- DMWD (DM1 locus, WD repeat containing)
- EIF3A (eukaryotic translation initiation factor 3 subunit A)
- EPOR (erythropoietin receptor)
- ERG (ETS transcription factor ERG)
- ERGIC3 (ERGIC and golgi 3)
- FOXC2 (forkhead box C2)
- HOMER2 (homer scaffold protein 2)
- HSP90B1 (heat shock protein 90 beta family member 1)
- HSPH1 (heat shock protein family H (Hsp110) member 1)
- IGHM (immunoglobulin heavy constant mu)
- INF2 (inverted formin 2)
- INVS (inversin)
- MAP2K2 (mitogen-activated protein kinase kinase 2)
- MEIS3P1 (Meis homeobox 3 pseudogene 1)
- MELK (maternal embryonic leucine zipper kinase)
- MT1G (metallothionein 1G)
- MTMR7 (myotubularin related protein 7)
- NBR1 (NBR1 autophagy cargo receptor)
- NCR3 (natural cytotoxicity triggering receptor 3)
- NOX4 (NADPH oxidase 4)
- NREP (neuronal regeneration related protein)
- NRP2 (neuropilin 2)
- PAX8 (paired box 8)
- PCDH1 (protocadherin 1)
- PHGDH (phosphoglycerate dehydrogenase)
- PTK2B (protein tyrosine kinase 2 beta)
- SH3BP5 (SH3 domain binding protein 5)
- SYNGR3 (synaptogyrin 3)
- ZNF586 (zinc finger protein 586)

Down-regulated or lower (21):
ADAMTS7, ADAMTS8, AKR1C1, ALDH9A1, ALDOA, AMDHD2, ARPC2, AURKA, BHLHE41, CCNC, CLEC1B, CRB1, DAXX, GABRA4, HNRNPH2, LRRC15, NPRL2, PLEKHH3, PSMD10, RECK, ZNF862
